LJP009 A549 24H-JWE-035-3.33
Homo sapiens, Enrichr library LINCS L1000 Chem Pert

Set type: genes differentially expressed after treatment with a drug or compound
Resource: https://clue.io/

Up-regulated or higher (18):
ANXA4, BAX, CDKN1A, COL4A5, CTTN, DST, EEF1A2, FDXR, GPRC5A, GRN, H1-2, RND3, S100A7, SCPEP1, SESN1, SMAD3, TP53I3, ZMAT3

Down-regulated or lower (15):
- RFC2 (replication factor C subunit 2)
- SERPINF1 (serpin family F member 1)
- SLC44A4 (solute carrier family 44 member 4)
- NIBAN1 (niban apoptosis regulator 1)
- TCIM (transcriptional and immune response regulator)
- SULF1 (sulfatase 1)
- GTF3A (general transcription factor IIIA)
- CHL1 (cell adhesion molecule L1 like)
- CDC25A (cell division cycle 25A)
- CXCL8 (C-X-C motif chemokine ligand 8)
- CEACAM5 (CEA cell adhesion molecule 5)
- STEAP1 (STEAP family member 1)
- SLC1A4 (solute carrier family 1 member 4)
- ICAM3 (intercellular adhesion molecule 3)
- AMD1 (adenosylmethionine decarboxylase 1)
